Organism: Homo sapiens
Source: Enrichr library LINCS L1000 Chem Pert
Set type: genes differentially expressed after treatment with a drug or compound
Resource: https://clue.io/

Up-regulated or higher (26):
- ADGRE5 (adhesion G protein-coupled receptor E5)
- ADGRG6 (adhesion G protein-coupled receptor G6)
- COL9A3 (collagen type IX alpha 3 chain)
- CRIP1 (cysteine rich protein 1)
- CYP1B1 (cytochrome P450 family 1 subfamily B member 1)
- DDAH1 (dimethylarginine dimethylaminohydrolase 1)
- DUSP4 (dual specificity phosphatase 4)
- FAM13A (family with sequence similarity 13 member A)
- FOXO3 (forkhead box O3)
- GRB7 (growth factor receptor bound protein 7)
- IER3 (immediate early response 3)
- IER5 (immediate early response 5)
- IGL (immunoglobulin lambda locus)
- KLF6 (KLF transcription factor 6)
- KLHL24 (kelch like family member 24)
- KRT19 (keratin 19)
- RELB (RELB proto-oncogene, NF-kB subunit)
- RFTN1 (raftlin, lipid raft linker 1)
- RGS2 (regulator of G protein signaling 2)
- RRAS2 (RAS related 2)
- SATB1 (SATB homeobox 1)
- SEL1L3 (SEL1L family member 3)
- SFRP1 (secreted frizzled related protein 1)
- TIPARP (TCDD inducible poly(ADP-ribose) polymerase)
- TMEM243 (transmembrane protein 243)
- TNFRSF11B (TNF receptor superfamily member 11b)

Down-regulated or lower (20):
NNMT, FABP5, CXCL11, FBXO9, HPGD, MRPS16, SST, SFN, SORBS1, NAT1, EIF5A, NPR3, ALDH18A1, S100A2, SLC26A2, BST2, TSKU, NR2F6, PTPRN2, CXCL14

Set: LJP006 SKBR3 3H-JW-7-24-1-3.33
